Organism: Rattus norvegicus
Source: Enrichr library DrugMatrix
Set type: genes differentially expressed in rat or human cells and tissues after a compound
Resource: https://ntp.niehs.nih.gov/drugmatrix/

Up-regulated or higher (289):
Pcyt1a, Dusp7, Leng9, Itgb2, Degs1, Pdia3, Cd48, Myo9b, Zfp638, Ywhah, Calm2, Slc7a12, Atp5pb, Rab8b, Rnasek, Smndc1, Fam117a, B3gnt7, Popdc2, P4hb, Pck2, Dusp2, Lbr, Ybx1, Cd63,
LOC366772, Plk1, Col4a1, Sdhd, Il18, Tjap1, Mmp2, Cxcl10, Prph, Tacc3, Mgp, Prdx2, Rps5, Amfr, Eva1b, Mau2, Cdh1, Alox15, Dazap1, Rab11b, Mylk2, Urah, Jun, Ndufs6, Canx,
Rpl32, Maf, Rpia, Nfe2, Gpha2, Rbm3, Dlgap5, Hfe, Trak2, H2ax, Mapre1, Rpl35a, Hck, Rpsa, Ifngr1, Ewsr1, Tcf7, Ninj1, Slc25a3, Capn15, Perp, Psmb4, Memo1, Ggh, Slk,
Xpo1, Rps3a, Fnbp4, Bach1, Acyp1, Prdx1, Pth2r, Dstn, Septin5, Cdca4, Pip5k1c, Ca2, Pgk1, Sparc, Adam10, Srgn, Rpl6, Sfr1, Sertad2, H2az2, Gclm, Gatad2b, Ppm1f, Cotl1, Rpl10a,
C19h1orf198, Ucp2, Nop10, Comt, C9h2orf69, Cavin1, Lage3, Hnrnpf, Dhrs11, Thpol1, Ctse, Cdc25b, Lyz2, Dock8, Pola2, Ttyh3, Cdr2, Rai14, Khk, Incenp, Ptpn7, Dohh, Vsir, Rps7-ps20, Minpp1,
Mdh2, Abhd8, Phf2, Nisch, Rps17, Gatad1, Myh9, Tsc22d4, Katnbl1, Cldnd1, Ctsz, Acp5, Tagln, Rrp7a, Ptpn11, Rpl29, Fth1, Setd1a, Rpl10, Arf5, Mmp14, Ypel4, Clta, Ctla2a, Cblb,
Swi5, Atp2b1, Id2, Fam89b, Evi2a, Mtus1, Cd36, Gtpbp2, Ybx3, Fech, Rps19, Cnn2, Sypl1, Ghdc, Thrap3, Cmpk1, P2rx2, Adra1b, Atp5mf, Tmed10, Pip4k2a, Hspg2, Stmp1, Ptprc, Ube2g1,
Srrm2, Arhgap11a, Csrp1, Acta2, Nfkb1, Tsc22d3, Sarnp, Gsta2, Tmbim6, Atp5f1c, Ccna2, Eif3a, Slc3a2, Hypk, Asic3, Atp5f1d, Rnf130, Tln2, Isy1, Fermt3, Pts, Skic8, Pnrc2, Bzw1, Spc24,
Hmox1, Orm1, Aldh3a2, Cyp1a1, Ppm1a, Rad23b, Hipk1, Rps11, Mxd4, Tmod1, Zfyve21, Zc3h15-ps3, Rps8, Itgb1, Abcb10, Eif3g, Thada, Prg2, Nop53, Ssbp3, Hspa5, C1qb, Rpl13a, Iqgap3, Gpnmb,
Asns, Tmcc2, Rassf5, Spon2, Mki67, Gypc, Eef1g, Hemgn, LOC498277, Atp1a3, Cfl1, Sars1, Srrm1, C1qa, RGD1564906, Tpm4, Tfrc, Vps51, Wbp2, Hmbs, Isca1, Serpini2, Dhrs1, Tpt1, Bin1,
Npy, Mpst, Peli1, Psenen, Creld2, Mapk14, Cd74, Slc16a1, Lyl1, Uqcrh, Cltc, Anapc5, Dek, Sdcbp, Hk1, Ctcf, S100a9, Slc4a1, Zbtb7a, Eef2, LOC120102456, Gclc, Pias1, Foxn3, Shmt2,
Cox14, Psma2, Hp1bp3, Slc7a7, Hmgb1, Hmgb2, Qki, S100b, Ppp1cc, Foxa3, Hmga2, Fam98c, Snw1, Tagln2

Down-regulated or lower (311):
Abi3bp, Acaa2, Acsl4, Actl6a, Adora3, Adss2, Aif1, Akr1a1, Alas2, Ankmy2, Ankrd10, Ap2m1, Appbp2, Arap1, Arf4, Arhgdib, Arhgef18, Arl5c, Arrb2, Asxl1, Atg16l1, Atp13a1, Atp5mc3, Atp6ap2, Atp6v1c1,
Banf1, Baz1b, Bltp1, Bms1, Bpgm, Bri3, Btf3, Bzw2, C18h18orf32, C1qbp, C1qc, Calm3, Ccl6, Cd40, Cd53, Cdc42, Cdc50a, Cdipt, Cdk11bl1, Cdv3l1, Cenatac, Cggbp1, Chst10, Churc1, Cib1,
Cisd1, Clic2, Clk4, Cln6, Cndp1, Cnot10, Cnot8, Cnot9, Cnp, Cops4, Cops9, Cox18, Csde1, Cstb, Cuta, Cxcl11, Cxcl12, Cyb561a3, Dalrd3, Dapk1, Ddx54, Dennd4b, Dnase1l3, Efr3a, Eif2s1,
Eif2s3, Eif5, Faap24, Fam98a, Fbh1, Fcf1, Fcgrt, Fcna, Flna, Fmnl3, Fundc1, G3bp2, Gars1, Gda, Git2, Gle1, Glod5, Glul, Gmfg, Gnb1, Gpbp1, Gpx3, Gsta3, Gstp1, Gstt3,
Guk1, Hip1r, Hmgn3, Hnrnpk, Hnrnpm, Hprt1, Hrg, Hspa8, Hspe1, Htra1, Ibsp, Il16, Immt, Inhbe, Itpa, Jak3, Jchain, Kel, Kgd4, Klc1, Pnp, Laptm5, Ldha, Ldhal1, Lgals3bp,
Lig1, LOC100912041, Lrba, Lsp1, Lyar, Macroh2a1, Marchf6, Marcks, Mcm3ap, Med10, Mfge8, Mgat3, Mif, Mkrn1, Mpc1, Mphosph8, Mpp1, Mrfap1, Mrpl28, Mrps33, Mrps5, Mrps7, Mta2, Mtarc2, Mthfd1l,
Ndufa5, Ndufb11, Nedd8, Nfib, Cbfb, Nlgn2, Notch2, Npc2, Nptxr, Nsun2, Nudt16l1, Ola1, Osbpl9, Otud4, Pabir1, Pan3, Papss1, Paqr6, Park7, Pcf11, Pdcd6ip, Pecr, Pef1, Pfdn1, Pfdn2,
Pfdn5, Pgam1, Pgap6, Phb2, Pi4ka, Pik3cd, Pitpnb, Pklr, Plac8, Plcg1, Pld2, Plin3, Pmpca, Pmvk, Pole4, Polr1h, Polr2g, Pop7, Ppa1, Ppie, Ppp2r5c, Prelid1, Prkd3, Prps1, Prr13,
Psmb10, Psmb3, Psmb7, Psmc2, Psmd2, Psmd6, Psme1, Psme2, Psme4, Ptcd3, Ptp4a3, Ptpa, Ptpn6, Ptprj, Rab24, Rbis, Rbm10, Reck, Rexo2, Rfc1, Rfx7, RGD1561181, RGD1563521, Rnf114, Rnps1,
Rpl12, Rpl21, Rpl39, Rps10, Rps20, Rps6, Rsad2, RT1-Da, RT1-DMb, S100a13, S100a4, Sae1, Samd9, Scn4a, Sec11a, Septin1, Serbp1, Sert1, Sf3b2, Shisa5, Sirt7, Skap2, Slc20a2, Slco2b1, Slpi,
Smad4, Snn, Snx3, Snx5, Spcs3, Sptbn1, St3gal6, Stap1, Stat2, Stk10, Syk, Tacr1, Tardbp, Tbca, Tbce, Tcp1, Tent2, Tfam, Tgfbr1, Timm10, Tm9sf4, Tmed7, Tmed9, Tmem134, Tmem14c,
Tmem256, Tmem50a, Tmpo, Tnfrsf9, Tor1aip1, Tprg1l, Traf3ip3, Trappc13, Tspan3, Ttc1, Tuba1b, Tubb4b, Txn1, Txnip, Tyrobp, Uba2, Ube2v2, Ubl3, Uhrf2, Urod, Uso1, Usp18, Usp5, Vamp2, Vamp5,
Vdac2, Vdr, Wdr12, Wdr83os, Wipf1, Xpo7, Yrdc, Zfand6, Zfp644, Zmiz2, Zup1

Set: Doxorubicin-0.65 mg/kg in Saline-Rat-Spleen-0.25d
